Screen: Cell-essential genes in PaTu 8988t
Species: Homo sapiens
Database: BioGRID ORCS
Description: Genes with a Scaled Bayesian Factor (BF) greater than 0 were identified as fitness genes (hits) for this cell line in this CRISPR screen. The modified BAGEL analysis computed gene-level BFs by the sgRNAs by averaging them instead of summing them. A 5% FDR threshold was used.
Cells: PaTu 8988t (Pancreatic Adenocarcinoma Cell Line)
Setup: Timecourse, 14 Days
Phenotype: cell proliferation
Library: Human CRISPR Library v.1.1 (CRISPRn, knockout, Cas9)
Format: Pool, negative selection
Genes scored: 17995
Analysis: BAGEL
Hit criterion: Score.1 (Bayes Factor) > 0.0
Study: Behan FM (2019), PMID 30971826

Hits (1637):
PRELID1, NSMCE2, GINS2, ATP2A2, PPAN, POLR3B, POLR3A, POLR2K, POLR2F, POLR2B, POLR2A, POLD1, PLK1, PHB2, PHB1, PCNA, PAK1IP1, PAFAH1B1, NXT1, NVL, NUTF2, NUP85, NUBP1, NSF, NPIPA5,
NOP16, SNU13, NEDD8, NCBP1, NARS1, CIAO3, NAPA, NAA50, NAA38, MED6, MED4, MED11, MCM7, MARS1, MAK16, MAGOH, MAD2L1, LYRM4, LSM3, LSM2, LONP1, LAS1L, KIF23, KIF18A, KIF11,
ISCU, INTS9, IMP3, IDH3A, IARS1, HSPE1, HSPD1, HSPA9, HMGCS1, H2BC9, H2BC7, HEATR1, GUK1, GTPBP4, GTF2B, GTF2A2, GPN2, GOSR2, GNB1L, GGPS1, FTH1, FAU, FAM86B1, ERH, EIF6,
EIF5A, EIF4A3, EIF1AX, EEF2, EEF1A1, DYNLRB1, DYNC1I2, DTL, DKC1, DHPS, DHDDS, DDX54, DDOST, DBR1, DARS1, CTDP1, CSE1L, INTS11, CPSF3, COPS5, CNOT3, CDK1, CDC27, CCT8, CCT6A,
YJU2, SPOUT1, BIRC5, BCL2L2-PABPN1, BANF1, AURKB, ATXN10, ATP6V0C, ARMC7, ARL2, ARIH1, ARF4, ANAPC10, ALG2, ALG1L1P, ALG1, ACTR10, ABCE1, AARS1, TSLIG1, YRDC, YARS1, XRCC6, WEE1, WDR77,
WDR75, WDR74, WDR73, WDR48, WDR43, WDR18, VPS25, VCP, VARS1, UXT, UTP6, UFD1, UBTF, UBL5, UBE2I, UBA52, U2AF1, POLR1F, TUBA1B, TRIAP1, TRAPPC1, TOP2A, TONSL, TOE1, THOC2,
TELO2, ELOC, TBL3, TBC1D3F, SYMPK, SUPT5H, SSU72, SRSF3, SRSF2, SRP54, SRP19, SOD1, SNRPG, SNRPF, SNRPE, SNRPD3, SNRPD2, SNRPD1, SNRPA1, SMU1, SLC25A3, SF3B5, SF3B3, SF3B6, SF1,
SEC61G, SEC61A1, SEC13, SCD, SBDS, SARS1, SAE1, RUVBL2, RSL24D1, RRN3, RRM1, RPSA, RPS8, RPS7, RPS4X, RPS29, RPS28, RPS23, RPS21, RPS20, RPS19, RPS18, RPS16, RPS15A, RPS15,
RPS14, RPS12, RPS11, RPLP0, RPL8, RPL7A, RPL7, RPL5, RPL38, RPL37A, RPL36, RPL34, RPL32, RPL31, RPL30, RPL3, RPL27A, RPL26, RPL24, RPL23, RPL21, RPL19, RPL18A, RPL17, RPL15,
RPL13A, RPL13, RPL12, RPL11, RPF2, RPA3, RPA1, RGPD6, RCC1, RBMX, RANGAP1, RAN, RAD51, RAC1, PUF60, PSMG4, PSMD11, PSMB6, PSMB3, PSMB2, PSMA7, PSMA6, PSMA3, PSMA2, PRPF8,
PRPF38A, PRPF19, PRMT1, EIF4E, RACGAP1, NIFK, EIF3B, SMC5, NEDD1, RPP21, PDPK1, TIMM9, CCT3, ATP6V1E1, RFC5, DAD1, CDC7, TCP1, QARS1, MDN1, HAUS6, CHAF1B, RPL6, RPS3, NCBP2,
RTCB, BUB3, UBE2M, IGBP1, RBBP4, THG1L, ESPL1, EIF3D, LSM5, CENPM, CTCF, LRR1, ELL, CPSF2, FARSB, RPL18, DDX47, ATP5F1A, UTP20, TBCB, GTF2E1, POP5, TAF6, NOP58, COPB2,
SNUPN, PPWD1, RPL36A, SNW1, GINS1, NRF1, SNRNP25, TTC27, PKMYT1, MED14, CEBPZ, TOP1, ABCB7, ATP5PB, GTF3C4, TRIM37, RPL10A, METTL16, WDR33, OGT, TXNL4B, GTF3C5, SAP30BP, GSPT1, EIF3I,
CDK7, TRMT112, CDIPT, RPS5, RBX1, LTO1, NOL9, CCNK, EIF3F, EIF3A, H2BC15, MYC, POLR3K, RAD51C, BUD23, RTF2, CDC37, HNRNPL, GRWD1, TUBGCP4, SPC24, POLR2D, SNAP23, FDXR, ALDOA,
SACM1L, ERCC3, EPRS1, CDC23, RPF1, RACK1, TRAPPC8, PWP2, CARS1, SRSF7, KAT8, MED20, DDX49, MFAP1, CHMP2A, PRELID3B, TSR2, PMF1, TFIP11, PRC1, HSCB, MAT2A, FDX2, NCAPG2, SRBD1,
RBBP5, RSL1D1, RPL4, XRN2, SMC4, CIAO2B, RPLP2, BRF2, IPO11, IPO13, SEM1, CDC16, TAF13, DNAJC9, POLR1E, AFG2B, SAMM50, RPS6, NUF2, EIF2S3, RRS1, TRNT1, NOP56, PGK1, SCAP,
SART3, GINS4, TBCD, NPLOC4, COPS2, SS18L2, EIF4A1, KRAS, MCM2, CENPK, ILF3, NAT10, H2BC3, RFC2, PES1, NAA20, CDK9, ATP6V1A, CLP1, SRSF1, SNRNP27, TSR1, CPSF1, TPT1, NSMCE1,
NUP160, PRPF31, GPN1, COPS6, PSMA4, TRAPPC3, DIMT1, IMP4, NELFCD, TTC4, KRTAP9-4, MRTO4, PSMD3, PSMB4, USP39, RPS27A, MOB4, ELOB, FBXO5, LSM7, MED31, SDAD1, MED30, MCM3AP, SF3B4,
COPB1, SLU7, RPAP1, POLR2C, XAB2, KRTAP9-6, POLR2G, UTP15, HYPK, PCID2, SKP1, ACTL6A, RBM14, PSMB5, EFTUD2, EFL1, ALG14, USP5, RPLP1, PAM16, ACTB, H2AC14, CHAF1A, DTYMK, LUC7L3,
ATP5PD, NMD3, RPL28, VBP1, MMS19, RPP38, SMC1A, DHX15, ANAPC1, PSMA5, SNAPC3, POLR1B, TICRR, RCL1, SF3A3, DHX37, TNPO3, ORC6, PLRG1, PFDN6, MCM6, PFDN1, UPF2, ECD, ELAC2,
ATF4, BRD4, DNMT1, RPL27, BOP1, SNAPC1, MPHOSPH10, MTREX, ALG11, WDR3, OSGEP, CRNKL1, TAF1A, TUBB, EIF2B4, DDB1, RHEB, NAPG, PRIM1, DMAP1, GEMIN5, TBCA, ATP5F1D, PCBP1, GNL2,
CREBBP, AQR, POLR2L, HNRNPK, SNRNP200, UTP23, DOHH, AK6, ARFRP1, EIF2B2, TPRKB, HAUS7, TMA7, GEMIN4, PHAX, KCTD10, PSMG3, ISG20L2, AATF, DDX21, TTC1, SPCS3, NDUFC2-KCTD14, EXOSC2, CENPA,
PPP1R12A, TIMM22, MCM5, PFDN5, PLGLB2, BCAS2, TOMM22, MYBBP1A, ETFRF1, COPZ1, NUP205, 729574, SMARCB1, SPDL1, ACTR2, ABT1, MED22, WBP11, DDX20, LCE1E, SMC6, SUPV3L1, UTP25, NCAPH2, TAF1B,
SRP68, FTSJ3, XRCC3, SUPT4H1, CENPC, RABGGTB, PGAM4, POLR2E, PPA1, ZCCHC9, COPS8, METTL14, PFDN2, SPCS2, NSMCE4A, YEATS4, GGTLC2, ATP6V1B2, NUP133, RRP12, NOM1, HTATSF1, HEATR3, TTI1, PSMC3,
COPG1, ALYREF, HNRNPH1, CDC45, UTP11, AAMP, DDX51, PSMD6, LETM1, TAF1, NOL12, GET1, PRPF40A, POP1, USP1, LSM6, GFER, GNL3, PRPF4, NOP53, CCNA2, TAF12, RPL35, CDT1, THOC5,
TOP3A, PDRG1, PRPF38B, ADAT3, CENPE, CFAP298, LAMTOR3, PRAMEF6, EXOSC9, RIOK1, TIMM13, PPIL2, TUBGCP3, TEX10, PPP2CA, NUCLEOLIN, CHCHD4, URB2, CRCP, GMPS, SF3B2, USPL1, EXOSC6, ZPR1, NRDE2,
KIN, CDK11A, DNAJA3, RNF20, ZMAT2, EAPP, CFL1, NDOR1, CDC123, GMPPB, POMP, EIF2B3, SMARCA2, SNAPC5, AIRIM, NUS1, WDR70, CKAP5, KARS1, ANKLE2, DCP2, ZC3H8, LSM4, MED18, CHEK1,
NCAPG, DNAJC11, SASS6, MT1E, GTF2H4, PSMC5, ATR, EXOSC4, POLRMT, ISY1, DNLZ, SUPT16H, SLC35B1, RPL23A, DENR, RAE1, TRMT5, BRIX1, HAUS1, NUP155, POLD3, ATP5F1C, ATP6V0D1, COPA, EIF2B5,
MED28, CCDC152, PGGT1B, TUBGCP6, NKAP, RMP64, LSG1, NRBP1, INTS7, RBM22, NAA15, ECHS1, CHMP6, RINT1, DHX33, MRPS12, ACTR6, WDR12, ENY2, PSMD2, MTOR, DUT, DEXI, RBM28, PRMT5,
METAP1, SNAPC2, VPS28, GTF2F1, RPP14, METAP2, COPS4, TIMM10, LSM10, CDC5L, CENPW, NUP93, GTF3C1, RPL14, NUP62, TRMT6, TUBG1, RFC3, NUDT21, CCNH, WDR1, CIAO1, PLK4, GRPEL1, BYSL,
LARS1, PMF1-BGLAP, UBA1, TOMM20, GEMIN8, RPS9, RRP7A, LSM11, POLR3C, CENPN, PSMD12, AASDHPPT, TUBGCP2, DHX8, PSMC6, LIAS, PSMB7, WARS1, UROD, URI1, TXNL4A, TXN, SF3A2, SDE2, RNMT,
PSMB1, POLR1C, NOL10, NOC4L, FARSA, EIF2S1, EIF1AD, DDX10, CCT7, CCT2, UPF1, CACTIN, DDX59, TOPBP1, GEMIN7, DONSON, NOC2L, POLR3E, RBM19, TP53RK, DDX56, SRP9, EXOSC3, HSPA8, GPKOW,
PABPN1, SSRP1, DDX52, KRTAP5-10, LIG1, SPRTN, MIS12, CDC6, CLNS1A, DCTN3, SNRNP35, SYS1, HINFP, EIF3C, RPA2, STX4, INTS4, HCFC1, RIOK2, PSMD14, URB1, NSA2, POLR2I, PPIL4, TAF1C,
DHFR, RPL35A, RAD21, RNGTT, TOMM40, HAUS2, CSTF3, EXOSC8, XRCC5, GARS1, LDHA, RFC4, DPY30, RNF113A, RRP1, LTV1, ATP6V1G1, CAPZB, EXOSC7, UTP18, PGAM1, BRF1, CDC73, POLD2, ZBTB11,
SARS2, RRP9, SUPT6H, DPAGT1, SNRNP70, RPTOR, GEMIN6, INTS2, AFG2A, SPC25, AFG3L2, NUBP2, CDC42, INTS15, DHX36, HAUS5, PSMG1, PPIAL4G, ERVW-1, PNKP, UBB, RAMAC, RRM2, LIN52, POLE,
AHCTF1, EXOSC5, ANAPC2, SIN3A, H2BC4, WDR82, NGDN, PREB, POLR1A, ZNF574, TRAPPC2, DDX18, MEPCE, INTS1, PKM, ZNF207, RPS13, RPP30, SNRPB2, FECH, PPP4C, TRRAP, EIF3CL, ISCA1, PCBP2,
NELFB, MTBP, ZCCHC7, TIMM44, C19orf53, KANSL2, CDC20, GET3, MED12, CINP, UQCRQ, TSEN54, POP4, PPP1R10, MBTPS2, RUVBL1, PPP1CB, POP7, SF3B1, PDCD7, SRFBP1, NDUFAB1, POTEM, ZNF407, DCTN4,
THOC1, GTF2F2, UTP4, VPS37A, CMPK1, PARS2, LSM12, DYNC1H1, GTF2A1, RPN2, WDR55, SNF8, ETF1, ZNF236, KPNB1, COXFA4, CHERP, NHP2, TARS1, MVK, XRN1, HAUS3, HNRNPC, VDAC1, CCT4,
INTS3, TPI1, TFAP4, H3C14, AURKA, TTI2, GTF3C3, POLA2, HJURP, POLR3F, RARS1, ATP5F1B, INO80, AHCY, H2BC11, HNRNPU, NOPCHAP1, SRRT, SSB, TPX2, HMGCR, PMPCB, FIP1L1, WDR36, FXN,
VCY, TERF1, ERCC2, PSMD1, PABPC1, EMC1, AMD1, SDHC, KRTAP9-2, E4F1, PPP2R1A, DPH3, DDX41, NOP10, RBM17, COG3, DHX9, ZCRB1, H2AC16, QRSL1, THOC3, ORC1, DBF4, HAUS4, UBE2D3,
MCM4, NUMA1, NOL6, RPL22, DNAJC8, NSMCE3, RPS10, CPSF6, PTK2, NIP7, MRPL4, PSMD4, H2AC15, TSG101, COPE, POLR1H, ZNHIT2, CYB5B, TARDBP, SF3A1, RPS2, MMS22L, RRP15, PRPF18, SYF2,
GABPB1, MSTO1, NOLC1, STRAP, MASTL, RBM18, NLE1, EIF5B, ZBTB35, ELP3, ORC4, PWP1, RPL36AL, PSMA1, MRPS21, DYNLL1, STX5, ZBTB17, TAF10, YAE1, TUBGCP5, ATP5MG, SNAPC4, STX18, BCCIP,
VPS13D, VCF2, TRAPPC11, MAX, ABCF1, CHORDC1, TCOF1, RTEL1, POLA1, RBBP6, HARS1, TIPIN, PISD, USP37, PTAR1, RASA4, TMA16, LCE2A, ZNF830, RBM39, ILF2, ESS2, DSN1, RNPS1, TRAPPC5,
MED27, GTF2E2, CTNNBL1, XRCC2, MRPL45, SAP18, FAM32A, SRRM1, TIMELESS, POLR2H, ANLN, YKT6, RPL7L1, RPS19BP1, SLC39A7, SRSF11, GBF1, MRPL37, DCTN5, SGO1, MED19, ITGB5, MBTPS1, MCRS1, EIF3E,
TRMT61A, MED21, NOL8, RNPC3, RABGGTA, NOP14, EBNA1BP2, ORC5, NUDC, THAP1, TUBA1C, BRAT1, PTTG1, RMI1, SCFD1, RNF103-CHMP3, PRAMEF5, MED7, NCAPD3, CDCA8, ATP6V1D, GPS1, FUBP1, DHX16, GAPDH,
TRMT10C, LCE1F, TAF2, MRPL51, TSEN15, NUP50, TAF5L, MARS2, ANAPC4, UQCRFS1, GTF2H3, MICOS10, KRTAP4-11, RBMX2, BSCL2, PHF5A, LAMTOR2, MRPL17, SUPT20H, POLR1G, CFLAR, LAGE3, PNPT1, RBM25, HSPE1-MOB4,
DDX6, DNM2, NAF1, SOD2, ATP5PO, NUP214, CCNB1, MRPS18A, SBNO1, PPP1R7, MRPL34, RPS24, CCNL1, FSAF1, SNRPB, ZRSR2, BNIP1, VRK1, PSMD13, ANAPC5, RPN1, MCMBP, ATL2, CLSPN, RMP24,
ATP2B1, NUP88, RFPL2, OGDH, TFRC, GNL3L, SMC3, PELP1, WDR24, MED17, DPH1, IARS2, FAIM, EIF2S2, MRGBP, PFDN4, SRPRB, ZNHIT6, SLC7A6OS, DLST, NFYB, GTF2H2C, ZNG1A, GTF3C2, VMP1,
UBE2L3, INTS6, CUL3, FCF1, ELP6, MED9, NFYC, EMC3, COX20, CAND1, ATAD5, TPR, USP10, NCAPH, SLC25A26, CCDC59, POTEJ, POLR2M, RNF4, OIP5, DNAJC17, TTK, KRR1, DPH5, DGCR8,
ATP6AP2, ARGLU1, GPN3, RPAP2, FOSL1, MRPS35, NAA10, STIL, ZNHIT3, RTF1, VMA21, TAMM41, KANSL1, TUFM, MRPL46, PCYT1A, MCM3, MMGT1, AP1S2, EIF5AL1, YBX1, COX17, RBM48, ZNF511, PYROXD1,
PQBP1, PARN, NSL1, PRDM10, U2AF2, ATP6V1F, ELP2, PRPF6, ALG13, U2SURP, UBE2S, DDX42, TTF2, ENO1, POTEG, TUT1, DDX23, CCT5, WDR5, VHL, PYURF, PPP1R8, DEFB106B, RBBP7, PSMC4,
CDS2, GABPA, SART1, EXOC3, H2AC17, INTS10, GGTLC1, PIK3CB, CUL1, INTS12, PPIA, CHMP3, HCCS, MFN2, RAD51D, GAR1, DDX55, CSTF1, EMC7, ATP6AP1, TMEM258, MRPS33, TBCE, KRTAP5-6, TAF8,
DEFB103B, H2BC6, DHFR2, UBE2C, SRP72, SRSF6, EIF4G2, CTR9, RBBP8, INO80B, TUBB4B, USP36, CENPU, DEFB129, SENP6, SREBF1, ICE2, LCE2B, TMEM242, PMPCA, PSMC1, FAR2, MRPL28, YJU2B, HYOU1,
SON, HAUS8, TIMM50, CHD1, NDUFB3, RHOA, IPO7, H2BC13, NUP54, YTHDC1, DDX24, DAP3, CDK2, EMC2, SRPRA, DDX27, MRPL10, BUD31, KRTAP5-11, PPP1R11, ZNF335, MRPS27, ALG10B, MRPS11, BAP1,
SRCAP, NUDT4, CSNK2B, DNTTIP2, TADA1, SSBP1, POM121C, COG7, GTF3A, CMC1, RNF40, BUB1B, MTG2, TAF11, CYCS, IGLON5, SUDS3, NASP, RTRAF, DUXA, HMGA1, KNL1, PPA2, COX6B1, KCMF1,
ECT2, SETD1A, EP400, SFSWAP, NPAT, EEF1G, ZNF519, GOT2, POTEI, TCEAL7, SLC9B1, CXXC1, TAF1D, GTF2H1, TRIM49D1, CRCT1, FNTA, MRPS25, H2BC8, C9orf78, PSMG2, VPS72, PTBP1, COG1, NOP9,
ELP5, NFS1, ZFP14, SRF, EXOSC10, RBMXL1, INTS14, H3-4, PRDX3, DHX38, ZEB1, TEAD1, ZNF593, TCERG1, CWC22, ADAT2, INTS5, ATP5PF, NDUFB7, WNK1, DDX46, TNPO1, RFT1, NDUFB10, MRPL32,
PPP1R14B, BET1, OPA1, COX7B, ESF1, ATP6V1H, EMC4, STAG1, GLRX5, INCENP, NDUFV2, TINF2, TAPT1, RPP40, SMC2, SKA2, BCLAF1, GML, CDC26, CENPQ, RFC1, RPL39L, TADA2B, TRPM7, ZNF273,
TFAM, MLST8, RANBP1, KRT33A, SKA3, TAF7, DNAAF10, TANGO6, DR1, GAGE12H, CENPL, H3C13, SMARCE1, NPM1, ZNF217, TSEN2, ATMIN, VEZT, SHQ1, THAP5, TIMM29, DOLPP1, LCE1A, POLR3D, ITGAV,
H2AC6, DCTN6, NDUFA5, EIF5, GOLT1B, HDAC3, RPL10, MTRF1, MAD2L2, PINX1, MRPL38, UBA2, AGPAT2, MRPL36, BPTF, MALL, RHOQ, INTS13, MRPL57, KCTD9, LCE2C, SPDYE1, ZNF486, MZT1, LCE2D,
ZNG1C, GOLGA6A, LGALS9, SRP14, NDUFS5, COQ3, LAMTOR4, SKP2, PRCC, TBCC, H2AB3, NRBF2, SPATA4, JUN, GINS3, LGALS9C, MIS18BP1, ZRANB2, ELP1, KPNA2, KRT33B, NARS2, PCF11, WDR25, PDCD11,
DNAJA1, VIRMA, CLEC2B, ARCN1, DDX1, KRT31, STAG2, MRPL11, NFE2L3, H2BC5, PPP1CA, AHCYL1, XPO1, EIF4G1, ARPP19, UTP14A, NDUFV1, PDSS1, F8A3, ARPC3, NFYA, MRPL16, ARPC4, UTP3, MRPS6,
CTAG1B, ISY1-RAB43, SUCLA2, ATP6V1C1, ACVR2A, MTPAP, ZZZ3, NDUFA9, KRTAP4-8, RRP36, LIMS3, METTL3, WDR83, GTF2IRD2B, MRPL35, TGS1, IFNL2, NDC80, PPRC1, BANP, ADAR, MIOS, CTU1, PFN1, NDUFS2,
DDX17, DSCR4, MED26, SIGLEC11, IPO9, NELFA, MRPL47, GSTA5, SUGP1, NOL7, NAA25, LUC7L2, SKIC8, RBM8A, EIF4B, MNAT1, ZMAT5, BECN1, NOP2, SNRPC, SPANXA2, URM1, EIF3H, DDX39B, QKI,
DMRTC1, SNRNP48, UQCRH, BCS1L, S100G, POLR1D, TBC1D20, EGR2, CSNK1A1, OLA1, SMS, SCO1, PA2G4, CD2BP2, PSMD8, UBR4, NELFE, NOB1, NDUFB9, KRT8, CEP55, MRPL41, GCSH, NIPBL, BCAP29,
EAF1, RHOT1, AIFM1, NOC3L, DNM1L, DLD, MRPS16, ZNF492, CENATAC, SMARCA5, PGS1, ABCC2
